Organism: Homo sapiens
Source: Enrichr library RNAseq Automatic GEO Signatures Human
Set type: genes differentially expressed between conditions of a GEO RNA-seq study

Up-regulated or higher (250):
A4GALT, AC004381.6, ACAT1, ACOX3, ALDH1A1, ALG10B, ALG12, ANP32E, APBB1, ARHGEF6, ASRGL1, ATP23, ATP5MF-PTCD1, AURKB, B3GLCT, BAIAP2L1, BDH1, BLM, BMP8B, BUB1B, C1orf174, C1orf53, CALR, CAND2, CAV1,
CBX3, CCNA2, CCNE1, CDC6, CDC7, CDK2, CENPI, CENPK, CENPU, CEP128, CEP78, CERK, CHAF1A, CHAF1B, CHEK1, CHEK2, CHERP, CKAP2, CLEC12A, CLGN, CLMB, CNN3, COCH, CORO7-PAM16, CSE1L,
CSPG5, CTDSPL, CTSV, CUTC, CUX2, DAZAP1, DDIAS, DEPDC1, DEPDC1B, DHRS11, DHRS13, DIPK1B, DMRT3, DMTN, DNAJC9, DONSON, DSCC1, DUSP2, DUSP7, E2F2, EIF3EP1, ELOVL2, ERLEC1P1, EXO1, FAM81A,
FBXO43, FBXO45, FBXO5, FH, FKBP4, FLOT2, FLT3, FOXM1, GAS6, GCSH, GGCT, GINS1, GLO1, GLUL, GMPS, GON7, GTSE1, GXYLT2, HAL, HAUS8, HILPDA, HNRNPR, IFRD2, IL17RB, INTS10,
ITGAL, JAM3, KIF11, KIF15, KIF23, KLHL23, KYAT1, LANCL2, LDLRAD3, LGR4, LHX2, LMF1, LMNB2, LRP4, LRRC3, MANF, MCM10, MCM3, MCM4, MCM6, MCM7, MEIOB, MPC2, MPZL1, MRPS5,
MS4A3, MS4A4E, MSH6, MTARC1, MTERF2, MTFR2, MTHFD1, MTURN, MXD3, MYBL2, MYBPH, NADK2, NAE1, NCAPG, NCAPH, NEIL3, NEK2, NET1, NF2, NOP56, NRG4, NSD2, NUCB2, NUDT13, NUDT16L1,
NUDT8, NUS1, NUSAP1, ODAD2, ONECUT2, PACSIN3, PAXIP1, PCID2, PCOLCE2, PEX3, PGM1, PHF13, PHF14, PKP4, PLGLB2, PLK4, PNMA6A, POLA1, POLE2, PRDX2, PRLR, PRTN3, PSPC1, PTPRS, PUDP,
PXMP2, RABEPK, RAD1, RAD54B, RAVER2, RBM12, RBM38, RCSD1, RFWD3, RHOF, RIBC2, RNF144A, RP11-330H6.5, RRM2, RRP7A, RUVBL2, SCRIB, SEPTIN5, SFXN1, SFXN2, SHISA3, SKP2, SLBP, SLC16A1, SLC25A10,
SLC35H1, SLC36A4, SMARCE1, SMO, SPDL1, SPEF2, SRPK1, SSRP1, SUCLA2, SVIP, SYNM, TAF6L, TCF19, TCF3, TCFL5, TDRD7, TEDC2, TERT, TFDP2, TIA1, TICRR, TIMM8A, TIPIN, TMEM143, TMEM161A,
TMEM237, TMPO, TOE1, TOP2A, TRIP13, TUB, TXNDC5, UBA2, UBE2T, UGT3A2, UHRF1, UQCC3, USP1, USP13, VIT, VRK1, WNT7B, WWC1, YEATS4, ZFP36L2, ZMYND19, ZNF286A, ZNF367, ZSCAN5A, ZWINT

Down-regulated or lower (250):
RASA4B GHRL TMBIM1 GPX8 NOMO2 LEPR MAML3 LRP10 GLG1 ADCY6 MAPRE2 PRPF6 CCL22 NLK PNPLA6 IFIT1 FERMT2 FMNL2 DTNA NGFR UBOX5 C21orf91 IQSEC2 ABLIM3 PPIC
PCDHGC4 ZNF467 IRF7 CORO1C SIGLEC1 SLC24A1 ERLIN2 OPHN1 VCL PARP14 CYFIP1 RP11-529K1.3 KLF6 IL6ST FERMT3 TRIB1 PSEN2 NINJ1 TXN EPSTI1 TNFRSF21 WSB2 ARHGAP10 ROBO4 SLC45A4
ARSD SMIM14 LOX OAS3 CDKN1A ABCA6 NAPA SEPSECS COPG1 DPYD BACH1 ZMIZ1 LPP STAT1 SERINC1 SPRY2 STYXL2 P2RX7 CLCN5 SVEP1 BTK ANTXR1 NCOA3 SYTL3 DNAJB2
H4C15 PSAP NEURL2 TYROBP TMTC1 UNC50 CNKSR3 VASP MFSD6 MMP19 FRMD4A CPEB4 IFITM1 DUSP4 AHNAK VWF OASL PARP9 TGFB1I1 DHX58 RP11-261C10.7 SLC25A36 ACSS3 DGKG IRF9
CAMSAP2 ACOT2 CRLF2 CEP57L1 ADGRE2 NCEH1 RASGRF1 SLC9A1 SIGLEC7 F2RL3 DCAF5 TPM4 SLC67A1 EXTL3 SLC27A3 CSF1R SERPINI1 PCDH12 HCK UXS1 STAP1 RANBP9 ESYT1 GRINA STK40
CYP2R1 MB21D2 CTNNA1 STX12 ZNF75D SLC67A1-AS FOS GIMAP8 LOXL4 NKIRAS2 SMAD3 PICALM TRAPPC6B ARMC5 ATRN ABCB4 ADAM9 ZNF385D DPH7 GBP2 PXN FCGR2A SNX7 PRR16 MEGF8
ARHGEF10L FZD7 ATP6V0A1 ABCC13 CHPF2 MYL9 CASZ1 PPIF ARFGEF3 RDH10 IFIT3 BLCAP SHFL TPBG CNDP2 CERS5 HACD4 KCNJ2 KBTBD11 SERINC5 ST14 PRKCA ELF1 NUPR1 TENM3
ZNF608 IFI44 LGALS3BP IFI44L PAPPA2 DAB2 DACH1 USP2 ERP44 VWA5A UBASH3B AOC1 HSPA13 SLC16A5 IFI27 PLEK MTMR14 FURIN CUX1 RNF213 LPO KCNMB1 KIAA0040 IL17RE HECTD3
IFI16 MX1 STAT2 STX4 KCTD10 ANTXR2 SNAPC3 METRNL IER5L ORC3 FIG4 SP140L BAALC ADAMTS1 MVP BATF2 NHSL1 ARPIN-AP3S2 CLU FAM20C SECISBP2L IFI6 KHDRBS2 PHLDA2 OPTN
ABCD4 ALDH3A2 SGPP1 TM6SF1 KIF13B GORASP1 GREB1 TMEM245 CORO2B IFIT2 MMP2 CTSL UNC13B STAT5A F11R CPNE5 ATP8B1 FUCA1 CTSB CD164 ADCY9 JAG1 RAB2B TCN2 PLD3

Gene set: Thp1 Day Knock-Down Ruvbl2 GSE117106 1
Study: GSE117106
